Organism: Homo sapiens
Source: Harmonizome dataset Carcinogenome Chemical Perturbation Carcinogenicity Signatures
Set type: small molecule perturbation
Association: gene-small molecule perturbation associations by differential expression of gene following small molecule perturbation
Measurement: gene expression by L1000 assay

Increased expression (18):
GRB10 HBA1 SPAG4 MAPKAPK5 PTGS2 CEBPD TBPL1 LSM6 TIMM22 FSD1 RAB21 AGL KDM5D PRKX MCUR1 SMARCC1 INTS9 OXCT1

Decreased expression (21):
- TEX10 (testis expressed 10)
- CORO1A (coronin 1A)
- CAB39 (calcium binding protein 39)
- UBE3C (ubiquitin protein ligase E3C)
- CRK (CRK proto-oncogene, adaptor protein)
- GRN (granulin precursor)
- ETFB (electron transfer flavoprotein subunit beta)
- PMM2 (phosphomannomutase 2)
- CD82 (CD82 molecule)
- AMDHD2 (amidohydrolase domain containing 2)
- PRR15L (proline rich 15 like)
- ZNF430 (zinc finger protein 430)
- SMC1A (structural maintenance of chromosomes 1A)
- BORCS6 (BLOC-1 related complex subunit 6)
- ERBB2 (erb-b2 receptor tyrosine kinase 2)
- TMBIM1 (transmembrane BAX inhibitor motif containing 1)
- TSC22D3 (TSC22 domain family member 3)
- MSMO1 (methylsterol monooxygenase 1)
- GPR88 (G protein-coupled receptor 88)
- ZNF189 (zinc finger protein 189)
- ANXA4 (annexin A4)

Gene list: CRCGN016_MCF10A.TP53.M_24H:M08
beta testosterone 33.1 um perturbation at 24 h in MCF10A.TP53.M (Carcinogenome)
